Organism: Homo sapiens
Source: Enrichr library LINCS L1000 Chem Pert
Set type: genes differentially expressed after treatment with a drug or compound
Resource: https://clue.io/

Up-regulated or higher (67):
DLEC1, ERC2-IT1, CA4, CCND2, APOD, NR0B1, LAMB4, ANK2, NOL3, ZZEF1, P4HA2, ZSCAN16, CCDC22, ZSCAN12, ATP6V0A2, CLINT1, ZNF821, CD27, CALCRL, RETREG2, NABP2, FAM174C, ZNF862, BAP1, AKAP13,
ZNF91, RASA1, NFIB, DERA, ADGRL4, LETM1, NRSN2, AHCYL2, NRTN, ZYX, MYNN, KNL1, APOC4, ZNHIT2, PRPF4, BRCA2, IGFBP1, PTPRC, ASH1L, C2CD2L, COL18A1, PPP1R14B, ZNHIT6, AURKA, ZNF79,
CYLC1, PYY, ATXN2L, CD2BP2, HERC6, ERBB3, RASGRF1, ODR4, PEG3, CMA1, ARID1A, CD53, ZNF83, NEU2, HDAC6, BAIAP2, ZNF783

Down-regulated or lower (56):
FEV, CETN2, AURKA, AOAH, KDSR, WNT6, AP3S2, GNPDA1, GGA1, JPT2, CAMK2B, DAXX, BECN1, AK2, APEH, GPR65, RAB3GAP1, TOP2A, DYRK1B, EZR, FTSJ1, AKR1C1, MYBL2, CLN3, TNPO2,
CD81, ZMIZ1, TMEM258, CAPN1, HSPA1A, EP300, CYP1A1, HFE, GATA1, AREG, ASB4, ALMS1, GNG5, ATP6V1D, AOX1, GALE, CCL5, BUB1, GATA3, CDH10, CRHR2, AGER, CASKIN2, ACTA2, CDK5RAP3,
ARHGAP25, DDIT4, COL11A1, JMJD6, CDKN1C, ARID4B

Set: CPC008 HEPG2 6H-ncgc00165199-01-10.0
